Mitoxantrone (dihydrochloride)_hTERT-HPNE
Homo sapiens, Harmonizome dataset Tahoe Therapeutics Tahoe 100M Perturbation Atlas

Mitoxantrone (dihydrochloride) perturbation in hTERT-HPNE cell line (Tahoe Therapeutics)

Set type: drug perturbation
Association: gene-drug perturbation associations by differential expression of gene following drug perturbation
Measurement: gene expression by RNA-seq

Increased expression (100):
CD44, FNDC3B, PALM2AKAP2, SERPINE1, HIVEP2, CXCL8, JARID2, HSP90AA1, TRIO, EXT1, MAP4K4, MAML2, FNDC3A, HMGA2, MYH9, FN1, VCL, ITGB1, MT2A, LAMC1, ACTG1, ASPH, LPP, NALF1, ZSWIM6,
SIPA1L1, ATP2B1, CALD1, DCBLD2, SAMD4A, B2M, MACF1, PDLIM5, KTN1, EEF1A1, PTK2, VMP1, NFKB1, MCL1, ATP1B3, ELL2, RPS6, PLOD2, FTL, ARIH1, HNRNPA2B1, FMNL2, LRRFIP1, CEMIP, HIPK2,
JMJD1C, SOD2, JAK1, TTC3, INTS6, NAMPT, CDK6, SMAD3, ELF2, RUNX1, ERBIN, ALCAM, WNK1, SPTBN1, NR3C1, EPS8, RPS8, BRD2, ATP2B4, MBNL1, RB1CC1, FAT1, NFAT5, CTNNA1, MSN,
NAP1L1, ANKRD11, DPYD, RAD51B, HSPA8, RPL35A, EPB41L2, IMMP2L, GBE1, DSTN, SLIT2, POLR2A, ITGAV, SLC2A13, CLIC4, NAV2, KLF12, FERMT2, PDE3A, TPM3, NAV1, GOLGB1, IL6ST, FNIP1, KMT2E

Decreased expression (100):
MMP1, INHBA, COL6A3, NDRG1, VIM, OXR1, HSPA5, COL6A2, ADAMTS6, UACA, EMP1, MDM2, COL1A2, STC1, COL6A1, TMEM165, TIMP1, ADAMTS12, P4HB, ABI3BP, SIPA1L3, REV3L, MMP12, RAI14, AFF3,
DACH2, SASH1, ITPR1, PRRX1, ABCA1, PITPNC1, FBN1, FRMPD4, TM4SF1, HHIP, CDPF1, H1-0, SEMA5A, PRSS23, CAVIN1, PRKG1, LOX, NCKAP5, COL4A2, CLMP, EHD2, ITPRIPL2, S100A6, OSMR, DDB2,
TMSB10, GREM1, COL5A1, ATP13A3, DYRK3, NID2, FKBP10, VCAN, NR2F2, C1D, LMAN1, SLC8A1, KIAA1549L, PAMR1, HS3ST3A1, AKAP12, MARCKS, COL1A1, TAGLN2, SEC61A1, TGFBI, RPS27L, TRAM2, PAG1, GANAB,
XPC, IFI16, PDGFRB, KCNMA1, SEPTIN11, ITGA3, TBX2, ZEB1, GADD45A, MMP14, SMTN, AXL, DKK3, ATP8B1, ADAM9, COL27A1, CD59, GNB4, TFPI2, PAPPA, PMAIP1, DDR2, ITGA11, CHSY3, EDNRA
